Organism: Homo sapiens
Source: Enrichr library Old CMAP
Set type: genes differentially expressed after treatment with a drug or compound
Resource: http://www.broadinstitute.org/cmap/

Up-regulated or higher (100):
SERPINH1, CASP1, DIO2, SERHL2, APOE, NOD1, MAPKAPK2, TRABD, SLC24A1, IL7R, CNR2, BCR, NUPR1, CRY2, PPP1R9A, SIX1, DNAJB1, H2AX, UBE3A, CYP27A1, EPS15L1, HOXD11, GLP1R, HSD17B2, RETREG1,
CD4, CAP2, HSPA1A, CA5BP1, HSPH1, CDKN1C, RAP1GAP2, HSPB1, CDC14A, ZNF428, KRT6A, FOXG1, DEPP1, RNF39, PIK3IP1, RAB11B, ZC3HAV1, EGFR, AHSA1, SCG2, REX1BD, STIP1, RUNX1, CHORDC1, DHODH,
EDIL3, PDZD2, SLC9A2, AFF1, PLAAT4, ZGPAT, PRDX2, NCR2, MECP2, MUC5B, HMOX1, FYB1, OXTR, SEMA4D, PKP3, NFATC3, CPEB1, HSPE1, BAG3, LOC100288007, ELSPBP1, STX2, ESRRG, TMEM53, HDAC11,
SLC12A7, APBA3, FKBP4, MC2R, CPPED1, C1orf21, PARVB, DNAJA1, CCN2, PRKCA, HSPA6, PTPN3, CHMP6, DNAJB4, ITSN1, SCD, MVK, ATF6B, HSPA4L, TUBA3C, WDR59, PPARD, NNMT, NAP1L2, MMRN2

Down-regulated or lower (100):
H1-3, NUS1P3, IRAK4, PUS1, PMCH, ZNF551, PCYT2, BAK1, MON1B, BRIP1, PLA2G4A, ACBD4, CDKN1A, EDC4, ATAD3A, FCHO1, PTK6, FURIN, TNFSF15, FAM184A, MAGEH1, CSTF3, VEGFA, SETD1B, ZNF721,
DKFZP547G183, CCNE2, DEPTOR, CNKSR1, LYPD3, IFT81, PECAM1, DDIT3, GNL1, FANCE, DDIT4, TRIM9, GJC1, ZBTB44, TSPAN15, PRPH, TINAGL1, OTUB2, RGL2, SCAMP5, ZNF552, BGLAP, ABTB2, CNTRL, BCHE,
MFSD6, CDR2L, SEC61A2, CCL20, TENM4, ZNF286A, C21orf91, TIPARP, IFNAR1, CXCL3, DECR2, CGREF1, NCS1, ZNF629, PRR15L, CDK3, MARCHF3, GUSBP3, ZDHHC14, KYAT1, FAAP24, KIFC1, GBX2, ARMC6, BMP2,
ANKRD13C-DT, CYP1A1, ZNF143, FSTL3, IMPDH1, HDAC4, ZNF107, IRF1, PPP1R26, RNF31, MICAL3, MEX3C, SARS2, ZDHHC18, SRGAP2, PPT2, ABHD18, TRPM4, ZNF136, MYO1D, WASF1, CFAP44, SUZ12P1, EYA4, MPP3

Set: monorden-1219
